Gene list: BG-1027
Species: Homo sapiens
Database: Enrichr library LINCS L1000 Chem Pert Consensus Sigs
Set type: genes differentially expressed after treatment with a drug or compound
Resource: https://maayanlab.cloud/sigcom-lincs/#/Download

Up-regulated or higher (247):
MGST3, SOX11, SI, SMC1A, CNN3, PCNA, ST6GALNAC4, TRIB1, PRDX6, NME1, RGS2, RBM38, NAB2, SLCO4A1, SPIB, TPD52L1, LGALS8, MMP9, PHACTR2, ATP6V1H, EFHD1, MAP7, G6PD, LIPA, SPON1,
CDK5, PLA2G2A, AUTS2, ICE1, PGAM1, DUSP14, TCF4, MRPS12, ID3, GNG10, TNFRSF1A, RPN2, IGFBP4, CREG1, NDUFA8, GALNT6, DSE, ELK3, FUCA1, MAGED2, SST, CD53, SLC6A8, VPS72, PLCB1,
MKNK1, STX1A, EZR, SLC1A3, MAOB, CPD, POLR2I, PDCD6, ADA, PACSIN2, STK39, TEX10, PXMP2, LEPROTL1, SMYD3, ENPP1, NSMF, CHI3L1, CCDC85B, TPM2, PRDX1, IER2, NPY, TGFB3, ATP6V1D,
CCND3, MCOLN1, LIMA1, PEX11B, KLK5, SH3GLB2, DUSP5, WLS, TRAPPC4, TLE4, PRKCA, PROCR, BASP1, KRT8, GNAS, GLS, STX7, GAS1, MDH1, EDN1, HSD17B2, FOXG1, CDA, GNA11, L1CAM,
UBQLN2, CKB, TAGLN2, FASTKD3, CD14, PFN2, MXRA7, CHEK1, APMAP, IFI30, RANBP1, PANK3, EMX2, GABARAPL2, ZNF331, SLC25A24, CTPS1, AKAP12, CHST15, PDLIM7, PAGE4, IDH3A, PIK3CD, TMEM147, WASHC5,
RAB29, TSC22D1, PLA2G15, NMT2, DNTT, PKM, MCM3, EFR3A, GLRX, S100A8, ATOX1, FAM3C, NLRP2, ST3GAL5, KIF1B, DCPH1, AMIGO2, CD9, VCAM1, MRTFB, CRABP2, ITGB2, OXTR, RFTN1, JUNB,
CETN2, PEA15, SEC24A, ENO2, SNX7, RNPS1, NR2F1, NRBF2, TM2D3, DYNLT1, ARHGAP44, MMP19, CD36, TGFB1, TNC, KIAA0753, AHI1, SLC25A1, GALE, COPS7A, PLCXD1, SCARA3, DUSP2, FAH, RALGPS1,
BLVRB, SLC38A1, PLCB3, NXN, NFKBIB, HILPDA, TMEM14A, ETHE1, SNRPB, UBA1, KRT18, C1QTNF3, KRT7, TENT4A, TENM3, MB, NELL2, AGT, SLC25A4, BLNK, EGR2, CAMK2N1, MAPKAPK2, COPA, AKAP11,
HBD, SEMA4C, PTN, MTRR, ATP13A3, MN1, BIK, APOD, SF3B4, SYCP2, CLU, KLK6, LPAR1, SLC31A1, EGR3, MYCBP, PPP1R3C, COX6A1, GBP2, ANKRD27, SCPEP1, NAGK, UBE2N, ADO, EPHA3,
ARF3, MEIS2, NCAPD3, PAFAH1B1, SOX9, TIPARP, SHB, PPOX, LUM, KIF14, DHRS2, LRRN3, MLF2, CCK, NIT1, CMC2, EFEMP1, PFDN2, MTERF3, BSG, TSPYL4, ZNF468

Down-regulated or lower (248):
INAVA, CST1, NEFM, PRRG4, BTN3A2, AZIN1, IL6ST, BRD2, PIR, ZMYND8, IKZF1, MFHAS1, LHFPL6, FAM50B, ZNF721, CCNB2, ESRP1, CTSS, OPHN1, LSM5, KCNQ1, BANK1, ENPP4, CASP2, TXNIP,
FCGR2A, PIK3IP1, MT1M, GAS6, PON2, CXCL8, TFPI, MSL2, NCK1, ALPK1, EYA2, CHL1, ITGA6, CAST, LEFTY1, ANK2, RUFY3, TMBIM4, PDZD8, CDV3, MT1E, ADGRG1, KBTBD2, TFDP1, COL15A1,
ETV1, SFRP1, CCDC92, PARM1, CXCL1, PNRC1, FZD6, GPX2, XBP1, DUSP4, RAP2B, CIAPIN1, CDKN1B, GLUL, CCL20, NMRK1, CSGALNACT2, PHIP, KLHDC2, TXNL4B, GREM1, CDC42SE1, IPO13, BPHL, ZC3H4,
AKR1C1, TSPAN31, KAT6B, STUB1, EIF5A, RNF167, ARF6, GNAQ, CEACAM6, IFIT3, PLXNC1, CASP10, SAT1, GNG11, TLK1, IRS2, PHACTR4, HNRNPH1, EPHX1, IGF1R, ST8SIA1, CTBP1, KDM5D, CLIC2, UBE2E3,
SCO2, ZC3HAV1, PID1, DPEP1, SYPL1, P2RX5, PTEN, SCD5, PTPRZ1, HSPA2, SLC75A1, RCN1, PLSCR4, RIPK2, ANKRD10, DDX3Y, RREB1, DUSP3, DNAJB4, JUP, CALB1, MAF, SFTPA2, ATP1A2, YTHDF2,
SALL1, CEACAM5, S100P, GOLGA8H, DIP2A, EIF1AY, FADS1, MAOA, MYH11, PTPRN2, CCNB1, CHN2, ZBTB16, CPA3, LXN, TMT1A, PSAT1, BTG3, AOC1, FRZB, CD99, AP2A2, DKK1, MAFB, APOL6,
XPOT, TAP2, EMP2, SLC39A8, PF4, TFPI2, ZBTB10, CNPY3, NPIPB3, PLAT, ALOX5, MKNK2, GPRC5A, MSLN, STC1, GPM6B, MGP, CXCL3, SLC47A1, PLS3, IDO1, DEFB4A, PYCARD, PIMREG, MUC4,
CTBP2, NT5E, EIF5, ISG20, FGF13, ATP8B1, NPY1R, CFB, CLDN1, TSPYL5, SERPINA1, RIN3, CLEC2B, LDLR, HHEX, CDH1, PELI2, ZNF160, PER2, CYP4B1, IER5, ASRGL1, AKT3, CALCA, PTX3,
PRR11, DIO1, LMO2, CPM, EDNRB, FGL2, SLC7A11, BTG1, TNFRSF17, TENT5C, DSG3, S100A6, LCN2, CDC42, CLIC1, HAUS2, UBE2C, NFKBIA, HLA-DOB, USP6NL, GDF15, ZNF652, LST1, CYBA, TMEM87A,
RGS5, TENT5A, APOLD1, SLC6A14, SLC30A1, GABRP, TSPAN8, SCAND1, PRAME, HERPUD1, ZNF611, PDIA3, NUP50, PLK2, CRK, MMP11, KLF5, EFCAB14, EIF3G, KEAP1, PDZK1IP1, BCAS2, NAV2
